Organism: Rattus norvegicus
Source: Enrichr library DrugMatrix
Set type: genes differentially expressed in rat or human cells and tissues after a compound
Resource: https://ntp.niehs.nih.gov/drugmatrix/

Up-regulated or higher (271):
Rpl10a, Stap2, Tbca, Pabir1, Ndufv2, Bkgd, Rps20, Pfkfb1, As3mt, Fahd2a, Copz1, Rpl32, Nap1l4, Slc2a2, Eif3g, Tcp1, Orm1, Katnbl1, Mrps28, Commd5, Itih3, Hdip1, Cxcl1, Pbld1, Ndufb8,
Kmt2b, Cpb2, Mrpl15, Samm50, Rps17, Iah1, Fkbp11, Scp2, Mif, Me1, Gne, Naxd, Rps8, Dus1l, P4hb, Rraga, Plrg1, Rps19, Tubb4b, Olig1, Acaca, Pld2, Atp5mc1, Tst, Mat1a,
Sephs2, Mgat4b, Serf2, C4bpa, Hspg2, Gfm1, Acox2, Banf1, Dnajc3, Sec11a, Asic3, Phb2, Pacc1, Mgat3, Ccs, Lrp11, Fasn, Ndufs2, Atp5mf, Sdhb, Ntmt1, G6pc1, Atp6v1c1, Ndufb5, Pgam1,
Dlat, Atp5po, Park7, Clpp, Chchd3, Sdf2l1, Tarbp2, Pecr, Dars1, Sert1, Eef1b2, Baat, Timm21, Eif2s2, Adra1b, Gbe1, Txnip, Tnfrsf9, Yars1, C13h1orf115, Vps51, Hspe1, Vdac3, Slc37a4, Chst10,
Rdh11, Nipsnap1, Kti12, Fmc1, Rps3a, Apoo, Mrpl17, Afg3l2, Npm1, Fgb, Mrpl41, Mrpl11, Etf1, Atp5mc3, Wdr83os, C5h1orf210, Psmd4, Uqcrh, Khk, Emc3, Mrpl28, Bckdhb, LOC679725, Psmb3, Exosc4,
Ufsp2, Gldc, Mag, Cycs, Cox7b, Timm23, Mrpl43, Stat3, Snrnp27, Cyp2c6, Serpind1, Uso1, Rmnd5a, Copb2, Akr1a1, G6pd, A2m, Bri3, Sec22b, Pklr, Mrps35, Akr1d1, Ptgis, Vrk3, Sec23b,
Mrps5, Spcs3, Rpl29, Slc2a5, Capn15, Mrpl30, Trnt1, Bnip1, Serpina3n, Hsd17b2, Inhbe, Rps15, Rnaset2, Serpina3m, Gcgr, Ddc, Ndufb7, Ndufb11, Eif4e2, Hnrnpm, Haao, Dapk1, Gys2, Rps11, Nsun2,
Ddx1, Timm10, Eif3h, Nupr1, Vps29, Mrps16, Acly, Psmb7, Mat2b, Serp1, Dnajc15, Apoa1, Rpl39, Eif2s1, Cisd1, Shmt2, Wdr12, Slc25a3, Anapc11, Ndufa10l1, Cox10, Ugp2, Gsta3, Commd6, Vdac2,
RGD1561181, Atp6v1h, Ndufb10, Ghdc, Ak2, Atp5f1a, Rpl23, Glyatl2, Prodh2, Tacr1, Sult1e1, S100b, Etfb, Nlgn2, Vkorc1, Hmga2, Mrps33, Ndufa5, Rpl10, Apoa2, Mrps25, Abcb6, Mtch2, Septin2, Timm13,
Fetub, Pmvk, Akt1, Cope, Ppcs, Cfi, Tmem126a, Taldo1, Pdk1, Mgat2, Trappc13, Nob1, Gc, Rps6, Adora3, Jade1, Sars1, Sec11c, Pxmp2, Abat, Mst1, Hnrnpk, Rpsa, Scn4a, Puf60,
Dusp11, Atp5f1c, Mbl1, Smim14, Mrps7, CES5, Timm17a, Alb, Prxl2b, Popdc2, C4bpb, Prkd3, Snx5, Stat2, Rarres2, Tpsb2, Glod5, Rab29, Slc39a4, Comt, Gspt1

Down-regulated or lower (329):
Slc46a1, Acaa1b, Nipsnap3a, Tsku, Clec4f, Nedd8, Cops9, Apoa5, Snx3, Ninj1, Glul, Maob, Gstm1, Sod1, Abcc6, Apoc1, Cyp2e1, Aldh6a1, Ltap1, Btf3, Akr1c14, Selenop, Clu, Tnfaip1, Rnf130,
Pgap6, Gpat4, Hmg20b, Furin, Cyp2f4, Cxcl12, Csrp1, Cyp4f6, Gck, Srsf11, Cd63, Ubl3, Slc25a20, Ppif, Pts, Cyb5a, Ugdh, Fabp1, Nt5e, Bcap31, Dcxr, Acads, Acsl3, Serpina3c, Stac3,
Sult1a1, Fth1, Lamtor1, Kmo, Atp5mc2, Pcbp1, Slc22a18, Acox1, Plg, Helz2, Nit1, Pck1, Abi1, Cdo1, Abcc2, LOC100910973, Ccl6, Tln1, Oas1k, Crot, Dab2ip, Irf2bpl, Cib2, Cavin3, Sult2a1,
Cyp2c22, HSD3B, Stmp1, Rbis, Hadh, Cd74, Tmem97, Cyp7a1, Secisbp2l, Adh1c, Cyp3a23-3a1, C5l1, Insig2, Pgrmc1, Wbp2, Amacr, Hexa, Slc6a13, Pdia3, Plac8, Mpnd, Fads1, Flna, Slc38a2, Enpep,
Acadl, Mlycd, Sptbn1, Apoe, Serpina10, Txn1, Reep6, Mvd, Smpd1, Ahcy, Tram1, Slc22a7, Tent2, Kdelr2, Sqor, Znrf1, Atp6ap2, Pkdcc, Cpq, Nme3, Macrod1, Ddx6, Sub1, Lyve1, Diaph1,
Ctdsp1, Hspa5, Litaf, Anp32e, Fbxo9, RT1-Da, Pccb, Slc27a2, Wbp1l, Mgst1, Ctss, Tmed9, C3, Ldha, Mterf4, Eef2, Ehhadh, Pnrc1, Sypl1, LOC302085, Plpp3, Rnase4, C17h6orf62-ps1, Akr7a3, Tob2,
Klf9, Gjb1, Tat, Lrp1, Uqcrc2, Vegfa, Fabp7, Cyp51, Ndufa3, Cebpa, Napa, Clpx, Ctsc, Adtrp, Srd5a1, Pnp, Isca2, Yipf1, Upb1, Ei24, Mgmt, Tm4sf4, Psme1, Map2k5, Pigr,
Selenof, Nptxr, Idi1, Swi5, Tyrobp, LOC120101643, Ldhal1, C9, Pdia5, Ywhah, Ghr, Slc66a2, Ier2, Acta2, RGD1565157, Sar1b, Cpt1a, RGD1309362, Enc1, Prg2, Decr1, Rbp1, Gclc, Havcr1, Itih4,
LOC100125365, Ephx2, Pon1, Ca3, Icam1, Abhd2, Tagln2, Pon2, Xpo7, C1qa, Ces1c, Grhpr, Carhsp1, Snrnp25, Cxxc5, Gnpnat1, Cd302, Eif5, Eif4g2, C2, Sparc, Pgrmc2, Xylb, Ang, Cyp2c11,
Prph, Stmn1, Serping1, Fcna, Stt3b, Tmem176a, Cideb, Pgk1, Alad, Aldh3a2, Prdx1, Abcb11, Csad, Pgcka1, Cdc42, Gtf2h5, Cfl1, Btg2, Gclm, Acadm, Atp2b1, Canx, Selenow, Azgp1, Pemt,
UGT1A6, Pxmp4, Sdcbp, S100a9, Slc39a8, Gsta2, Chkb, Nrep, Alas2, Slc25a25, Spp2, Osgin1, Acsl1, Hao2, Lcat, Asgr1, Hectd1, Creg1, Ugt2b15, Nfib, Cp, Tpt1, Gda, Avpr1a, Pgap2,
RGD1564906, Mal2, Agt, Trim28, Ankrd13c, Sts, Cyp3a18, Msmo1, Myh9, Papss2, Mtarc2, Irf7, Klf15, Cd14, Phlda3, Mgat1, Zfp36l1, Ubxn6, Fcgrt, Tmem14c, Cpa1, Dhtkd1, Aif1, Pdlim1, Gk,
Dram2, Crat, Notch2, Marchf6, Ephx1, Sc5d, Acaa2, Plbd2, Macroh2a1, Cth, Dpys, Pttg1ip, Acp2, RGD1565889, Rpl6, C1qc, Cbs, Vtn, Egfr, Gstt3, Bsg, Tmbim6, Cyp1a2, St3gal6, Hmgcs1,
Rnls, C1qb, Tsc22d1, Psmc1

Gene list: Chlorambucil-4.5 mg/kg in Corn Oil-Rat-Liver-5d
